Organism: Mus musculus
Source: KnockTF
Method: differential expression after knockdown or knockout of a transcription factor or cofactor; direction is not given

Most changed genes, in the source's order (500):
Cdr1, Or51f23, Or51f1e, Ces2e, Sva, Lilra5, Foxi1, 3300005D01Rik, Zcchc12, 9230009I02Rik, Zfp389, Gcm1, Antxrl, Klhl14, Sertm2, H2-M1, Mrgpra3, Clec3a, Vmn2r75, Adam25, Tspan1, Gjd2, Or14a259, Synpr, 4930486I03Rik,
Or5l13, Tmem139, Gm11541, Gm10421, En2, Vmn1r211, Tdpoz1, Ppm1j, Hsf4, Or5t5, Pax6os1, Olfml1, Prss32, Cort, Or51v14, Or52h1, Or5ae2, Serpinb2, Nepn, Or7c70, Vmn1r194, Or14a257, Or8g30, Dnaaf19, Ahsg,
Bcan, Sprr2f, Gucy2d, Asb12, Adra1b, Or4k5, Or52r1c, Uba1y, Vmn2r24, Gm6313, Taar7e, 4930519F09Rik, Gm6416, 4930505G20Rik, Or51a5, Or56b34, Or5p81, Or4f60, Rdh7, Or6c205, Or1d2, Or1o2, Or5m10b, Sirpb1a, 1700017G19Rik,
1700030F04Rik, Or5p68, Dkk3, 1700121L16Rik, 2310069G16Rik, Pla2g3, Cfap90, Npy6r, Peli3, Or12e7, Or4f57, Rem1, Cct8l1, Zar1l, Rnf148, AY512915, Lrrtm3, Gm5087, Snph, Zfp819, Prr15l, Gm16497, Serpina1c, Timm8a2, Htr1f,
Gm13293, Or4f54, 1700045H11Rik, Or51i1, Or5p69, Prss45, Brcc3dc, Gm2176, Fbln7, 1700016G22Rik, Pom121l2, 9330188P03Rik, 1700067P10Rik, Sun5, Gm14169, Zyg11a, Or10ak13, Or5p80, Ces3b, Or8c9, Gm7616, Spaca5, Rhox8, Tlr7, Hrh4,
4930568G15Rik, Or1j13, Or4c15b, Mgp, Kcnk1, 5930438M14Rik, Fgf14, 4930448I06Rik, Rbp3, Krt71, H2-M10.2, Mog, 4930564C03Rik, Obp2a, Lcn11, Or4k47, Gm8439, Cpz, Crybb3, Vmn1r48, Or6z6, 4933421I07Rik, Klhl40, Bmp15, Gm7073,
Gm14827, 4930402K13Rik, Or4e5, Zfp503, Or4q3, Or8k25, Oosp1, Or4k51, Vmn2r17, A730056A06Rik, 2810404M03Rik, F11, C030023E24Rik, Tasl2, Ms4a7, Or5b106, Irf4, Tmem236, Alyreffm1, Il20, Rspo3, 1700023F02Rik, 1700049L16Rik, Slc47a2, Tcl1b3,
Gm2721, BC051665, Gm19510, Arc, Gpr15, Gm10267, Or10q3, Glt6d2, Or8k53, F830045P16Rik, Oxt, 4930425O10Rik, Pla2g5, Or2a12, B230319C09Rik, Ssu2, Vmn2r43, Vmn1r73, Obox1, Gipr, Dmrtc2, Or56a4, Cdr2, Defb35, Cck,
Vmn2r97, Keg1, Or6a2, 1700006F04Rik, Or5h19, Mmp9, C030018K13Rik, Or6d12, Or2ag18, Tlr8, Khdc1b, Csl, Or5b121, 4930447N08Rik, Obox3, Vmn2r76, Gm10510, Txk, Gpr75, Ccno, Or11g25, Rnase1, Mcpt9, Gzmn, Kdelr3,
Mgat3, Gmnc, Tekt4, Or14j10, 1700030N03Rik, Gal, Or5b102, Or5b108, Lipn, Adra2a, Or4c106, Adra1d, Gdf5, Tmem212, Speer4a2, Lrcol1, Hoxa11, Vmn1r10, Vmn1r12, Prok2, Vmn1r56, Vmn1r85, Hrc, Ins2, 4930593C16Rik,
Mir19b-2, Mir471, Fate1, Gm5166, Gabra2, Or6c69c, Fcer1a, DQ267100, Rtn4r, 1700109G15Rik, 1700084J12Rik, Vmn2r67, 1700034H15Rik, 7630403G23Rik, Adam34, Or10ag57, Myl1, Stfa1, Ccdc87, Ovol2, 4930470P17Rik, Vmn1r11, Vmn1r29, Vmn2r31, Obox5,
Or2at1, Plcd1, Obp1a, Enam, Or52h7, Dppa1, Tmigd1, Olig1, D17Ertd648e, Vmn1r49, Clec4n, Or6f1, Chrna10, Slitrk2, Dmrta1, Nap1l2, Slc9a4, Akr1cl, Nmur1, Or6y1, Gm2061, Sdr9c7, Or2v2, Or2y1e, Gm12238,
Gm12298, 4930417O22Rik, Lyzl6, Sectm1a, 1700019M22Rik, Ccdc85c, Mir345, A530016L24Rik, Vmn1r201, Serpinb9b, A630023A22Rik, Dydc2, Defb47, Loxl2, Sftpc, 2310043O21Rik, Gpihbp1, Tssk5, Adm2, LOC100043315, Or10ad1, Hoxc10, Vpreb1b, Cldn16, 4930474M22Rik,
Hspa1b, Gm1322, Ypel4, Or5m3, Or4c1, Or4a2, Fibin, 5330413P13Rik, Jph2, Wfdc6b, 4930433B08Rik, Cmklr1, Vps37d, Gjc3, A530053G22Rik, Vmn2r34, Zscan4f, Scgb1b20, Klk1b27, Rgma, Or52r1, Or5p62, 4931431B13Rik, Mir1962, Or13a24,
Ccl17, Gm15080, Asb9, Rtl1, Vmn1r224, Vmn1r68, Rem2, Gm9961, 1700010K23Rik, Zfp804a, Ppp1r3a, Csn1s2b, Or6c208, 4933406D12Rik, Cst13, Asic5, Slc35f3, Gm7244, Or8b12b, Vmn2r70, 4930583K01Rik, Gpr6, Or6c210, Or9r7, Vmn1r222,
Cma1, Slc25a2, Or10v9, Or1ak2, Or4c115, Or4a77, Wfdc11, 4930442L01Rik, Tmprss11a, 3930402G23Rik, F7, Rhox10, Reg3d, Pasd1, Serpinb5, Or2p2, Gltd3, Klk1b26, Mex3b, Serpinb13, Slc7a15, Gm3086, Or5t17, Tekt2, Or51e1,
Il6, Vmn1r69, Ttll6, Or5ac19, Spink12, Zbtb7c, Cylc2, Gm10220, Snora62, Actbl2, Gm13288, Or51ab3, Ntn1, Or1j11, Pdgfc, Xkr4, Gm19689, Gm20172, Cryga, Wnt10a, Vmn1r1, Gm17455, Inhbe, Bhlha9, Gpr142,
Gpr135, 1700064M15Rik, 4930447K03Rik, 4921517D22Rik, Gm3264, Mcpt4, 4933432I03Rik, Anxa13, Cacng2, Wnt7b, Snora2b, Scarf2, Zdhhc19, Or2h1, Mep1a, Cplx4, Prdm12, Or5ak23, Or5g29, Or8j3, Or8k28, Or8i2, Or4c120, Or4a76, Chrm5,
Bpifb2, Wfdc8, 1700008P02Rik, Sprr2a2, Mir302a, Pdha2, Gm13275, Pla2g2c, 4930425K10Rik, A630023P12Rik, Mir339, Neurod6, 1700013D24Rik, Gm5886, Vmn1r77, Vmn1r157, Izumo2, Or52b3, Or51ac3, Or5p53, Cend1, Or8b1d, Or8g24, Or8g28, Htr1b,
Plscr5, Zmynd10, Tceal6, Cypt3, Samt4, Gm57858, Qrfpr, Agtr1a, Or9m1b, Or8b42, 4930473O22Rik, Psg29, Tgfb1i1, Tmem169, Tbx4, Gm13003, Fcrl6, Or5b97, Tigd4, Tex28, Or7c19, Serpinb3a, 4933406K04Rik, Tbpl2, Them5

Perturbed factor: Cited2 (DataSet_11_308)
